Organism: Homo sapiens
Source: CM4AI KOLF21J CRISPRi Gene Perturbation Atlas, Harmonizome

Up-regulated genes (239):
ABO ACTL10 ACTR3C AFF2 AHSG AIFM3 ALDH1A2 ALDH3B1 ALOXE3 ALS2CL ANO3 AP3B2 APOD AQP4 ARHGAP26 ARHGAP36 ASB14 ASB15 ATP5PO ATP8B4 BMP7 BOLL BSND C16orf54 C1orf162
C7orf33 CACNA2D4 CAMK1 CAPS CCK CCL27 CD226 CD53 CD93 CDH10 CDK20 CDKN2B CELF3 CERS3 CHODL CHRM4 CLEC18B CLEC4C CMKLR1 CMTM4 COL11A2 COL23A1 CPO CRYAA CRYBA4
CRYBG2 CXCL1 DMRT1 DMTN DNAH6 DNAJC5B DND1 DUOX2 DYRK4 DYTN ECHS1 EDAR EDEM3 EFCAB3 EFNA1 EMP1 ERVH48-1 ERVV-1 FABP9 FAM156A FGF4 FGR FLRT3 FOSL2 FOXI2
FYB1 FZD9 GASK1B GDF10 GDF6 GOLGA6B GOLGA7B GPR87 GTF2A1L HELT HEY1 HKDC1 HMCES HSPB7 HYCC2 IFNK IFT70B IGSF22 IL15RA IL2RB IQCF1 ISLR2 JAML JPH2 KAZALD1
KCNE4 KCTD4 KIF9 KLK2 LGALS4 LPIN3 LRRC56 LRRC63 LRTM3 LTC4S LURAP1 MAGED2 MAP2K2 MAP3K19 MAP3K7CL MEF2C MEIKIN MITF MORC1 MPL MRLN MROH5 MRPS17 MYL10 MYO15A
MYO1G MYO7A MYPN MZB1 NAIF1 NAT1 NDUFS3 NFAM1 NFATC2 NFIX NISCH NLRC3 NLRP7 NNMT NPIPA6 NPIPB9 NT5DC3 NTN5 NUB1 NWD1 OPTC OTOGL P2RY11 PARP10 PASD1
PDCD1 PECAM1 PFN4 PITX2 PLA2G2A PNMA6F POTEJ PPP1R14C PRDM6 PRPH2 PRRC2C PSMB5 PSMC3 PTGDR PTGR2 PXDN RAB9A RAD23A RAD51AP2 RANBP9 RASGRF2 RELN RFX8 RNF39 RP1
RUNDC3A SERPINA5 SERPINB4 SFXN3 SH2D1B SHCBP1L SHROOM1 SLC12A3 SLC17A8 SLC26A8 SLC5A8 SLC6A1 SLC9A3 SLFN14 SLX1A SMIM47 SORL1 SPATA18 SPDYE1 SPINK13 SPMIP9 SPRR1B SPRY1 STAP1 STAT6
SUMF1 SUSD2 SYT5 TACSTD2 TAS2R10 TCN2 TEX29 TEX35 TEX46 TEX52 TLCD3A TMEM106B TMEM212 TMEM71 TMOD4 TPPP3 TRAM1L1 TSPAN1 TSPAN19 UBE2L5 UBE2QL1 UCP1 UMODL1 UNC13C UNC79
VPS37D WBP2NL WDR93 WFDC10A YIPF7 YJU2 YWHAE ZFAT ZGLP1 ZNF319 ZNF507 ZNF573 ZPBP ZSCAN9

Silenced gene: TAF5L
